Organism: Mus musculus
Source: Enrichr library RNAseq Automatic GEO Signatures Mouse
Set type: genes differentially expressed between conditions of a GEO RNA-seq study

Up-regulated or higher (250):
Lrrc28, Susd6, Itgav, Mlc1, Slc4a4, Bpnt1, Hmgcs1, Entpd5, Ubl3, Mcc, Rnf5, Ugt1a6a, Igf2bp2, Rnf7, Asah1, Ca2, Stx12, Dusp3, Ak5, Plec, Septin2, Desi1, Mmp19, Ckap2, Emc7,
Itgb8, Wwtr1, Scara3, Pdgfra, Plxnd1, Fam91a1, Nfe2l2, S1pr3, Prrg4, Cd164, Rbp1, Ncoa4, Tnfrsf21, Serpina3i, Taf13, Akirin1, Rhbdf2, 4833439L19Rik, Dhrs1, Fcho2, S100a11, Acta2, Hmga1, Tagln, Samd8,
Cx3cl1, Slc6a6, Tenm3, Arl6ip1, Echdc1, Sparc, Tor4a, Rnf44, Spp1, Sfxn5, Eif3j1, Qki, Mapk10, Hus1, Ikbip, Syt11, Slc25a18, Tmed5, Thbs1, Ddah1, Fubp3, Stk39, Cpd, Slc33a1, Ermp1,
Ankrd40, E2f5, Cav2, Etfrf1, Elovl5, Epas1, S100a10, Ptgr2, Naa50, Abcd3, Shisa3, Canx, Tspan12, Ddr1, Dag1, Rab21, Bmerb1, Fcgbpl1, Sgpl1, Mettl9, Pcdhac2, Il1rap, Steap2, Gpm6b, Sbds,
Slc1a3, Cdc50a, Fndc3b, Sprr1a, Fermt2, Limch1, Alg14, Hdhd2, Prr5l, Cmtm6, Rab6a, Ccng1, Haus2, Srp14, Hbegf, Cntnap5b, Usp46, Rida, Plat, Trim66, Tnnt1, Hccs, Rab7b, Cpxm1, Ctsd,
Epdr1, Necap2, Ptprz1, 1500009L16Rik, B4gat1, Nxt2, Mtpn, Luzp2, Dynlt3, Hsd17b12, Plekhb2, Prxl2a, Nek6, Pam, Pde2a, Cd63, Dars1, Sgcb, Abhd4, Slc16a1, Pex7, Ahcyl2, Nid1, Pank3, Rab5a,
Cyrib, Ttpa, Naf1, Gng12, Hmga1b, Lrrc57, Mfap3l, Sccpdh, Itih5, Atp2a2, Srxn1, Ssx2ip, Dnajc3, Kcnn3, Lgals3, Lamb1, Synpo, Nectin3, Arln, Rab5c, Slc6a1, Sh3glb1, Gypc, Lsp1, Pde1a,
Dusp18, Acsbg1, Soat1, Gatm, Rhoa, Ppm1f, Lama1, Tmod1, Degs1, Acox1, Sspn, Adam17, Aldh5a1, Col6a1, Vxn, Me1, Galc, Cstf2, Frmd8, Acot11, Shroom3, Phlpp1, Gria1, Rdh11, Serpinb8,
Nipa1, Nadk2, Slc44a1, Myof, Agpat3, Tmem65, Rsph1, Hadhb, Hspb6, Cmtm3, Adam9, Rnf180, Dglucy, Col4a5, Arhgef10, Pcp4l1, Ndn, Ccdc47, Gsr, Serpina3h, Snx5, Cdkn2b, Dcxr, Cldnd1, Fgf2,
Pea15a, Glipr2, Col4a6, Cend1, Nwd1, Pcdhgc5, Cyfip1, Vim, Cd38, Gpx3, Mid1ip1, Adam15, Golm2, Efr3a, Kctd10, Ociad2, Magt1, Fktn, Tmem9b, Rsu1, Mpv17l, Pmp22, Lamp1, Snx27, Rin1

Down-regulated or lower (250):
Akt3, Adarb1, Ap4m1, Tnrc6c, Zfp292, Pou3f2, Sppl3, Cd1d1, Mau2, Tcf4, Tle3, Zscan21, Ar, Rbl2, Tet3, Klf7, Ntn4, Nono, Med22, Ets1, Cdc42se2, Hs3st1, Tmsb4x, Sufu, Cux1,
Ints6l, Fmr1, Ep300, Rbfox2, Ptpro, Kitl, Mfsd6, Nrip1, Polr3k, Usp22, Tshz2, Plxna2, Jarid2, Map2, Snrk, Gm13194, Kmt2c, Numa1, Zc3hav1l, Hmgn5, Ccng2, Cecr2, Arid2, Herc1, Fmnl3,
Tet1, Serpinh1, Hexim1, Srebf1, Cdon, Celsr3, Prr14, C1qtnf6, Nfib, Septin6, Gm6136, Kdm4a, Cerk, Jmjd1c, Rev3l, Rnf24, Ccdc50, Nucb2, Sel1l3, Cpne1, Plcb4, Hipk3, Clec3b, Cbx6, Arl5b,
Zcchc14, Ddx19b, Arhgef1, Glce, Ctdsp2, Osbpl11, Stard9, Parp6, Tmem164, Mlxip, Ulk2, Ina, Lmo3, Pou6f1, Map3k1, Arrdc3, Atrx, Rnf43, Pcif1, Hnrnph1, Brsk2, Cacna1b, Pde1c, Gnaq, H1f0,
Tspan7, Sox11, Casp2, Ern1, Gas1, Phf21b, Zfp667, Rmnd5a, Hprt1, N4bp2, Rsrp1, Baz2b, A2m, Sptan1, Vti1a, Wdr82, Ocrl, Ncald, Vash2, Camk2a, Hap1, Kif13a, C2cd5, Prr36, Syne2,
Stard13, Ddx3y, Slc25a51, Il17rd, Acap3, Rph3a, Csgalnact2, Hnrnpul2, Unc79, Crip2, Setd1b, Dclk1, Apaf1, Fam168b, Fzd9, Shc4, Ogt, Nkd1, Btbd7, Abcg1, Hmgb3, Narf, Tmem255b, Trim24, Zfta,
Zfp827, Mapk1ip1l, Mecp2, Hdac1, RP23-144N15.3, Insm1, Man1b1, Armcx4, Unc45a, Ubn1, Auts2, Ptms, Sall3, Thy1, Lpin1, Alg10, Nudt21, Acot7, Itga6, Gsx2, Snn, Plekha5, Amot, Gm12461, Tfdp2,
Usp49, Marf1, Zfp512b, Psme4, Phf8, Ammecr1, Pknox1, Crmp1, Fat4, Arhgef11, Epc2, Ninl, Nras, Dpysl3, Rpl35-ps1, Spin4, Zfp740, Trio, Ddx5, Gatad2b, Nsg2, Sertad2, Olfm2, Chd3, Ankrd10,
Zfp217, Igfbp4, Disp3, Afdn, Smarcc1, Tob2, Rps3a3, Ky, Armc10, Dll1, Zmiz2, Bptf, Gm12912, Sez6, Syt6, Myt1, 1700025G04Rik, Zfp282, Cdk2ap1, Plcg1, Sbk1, Pgap1, Rnf122, Ikbkb, Meis1,
Ptprg, Mtfr1, Bcl9, Srrm3, Tmem170b, Creb3l2, Brinp2, Tom1l2, Nol4, Gpsm2, Cep164, Kit, Atad2b, Yap1, Akna, Smad5, Ehmt1, Gm12124, Msantd4, Sox8, Tulp4, Shisa7, Trim67, Rap1gap, Nrp2

Gene set: Rnaseq Shqk Kd Neural GSE103246 1
Study: GSE103246
